# CRCGN013_HEPG2_24H:C11

Organism: Homo sapiens
Source: Harmonizome dataset Carcinogenome Chemical Perturbation Carcinogenicity Signatures
Set type: small molecule perturbation
Association: gene-small molecule perturbation associations by differential expression of gene following small molecule perturbation
Measurement: gene expression by L1000 assay

paracetamol 2.57 um perturbation at 24 h in HEPG2 (Carcinogenome)

Increased expression (40):
- GPER1 (G protein-coupled estrogen receptor 1)
- CCL2 (C-C motif chemokine ligand 2)
- INPP4B (inositol polyphosphate-4-phosphatase type II B)
- STK10 (serine/threonine kinase 10)
- RPL39L (ribosomal protein L39 like)
- NOTCH1 (notch receptor 1)
- LCN2 (lipocalin 2)
- ABCC5 (ATP binding cassette subfamily C member 5)
- ADRB2 (adrenoceptor beta 2)
- C2CD2 (C2 calcium dependent domain containing 2)
- UBQLN2 (ubiquilin 2)
- VPS28 (VPS28 subunit of ESCRT-I)
- P4HTM (prolyl 4-hydroxylase, transmembrane)
- BZW2 (basic leucine zipper and W2 domains 2)
- CBR1 (carbonyl reductase 1)
- TBP (TATA-box binding protein)
- MYLK (myosin light chain kinase)
- SSBP2 (single stranded DNA binding protein 2)
- MLLT11 (MLLT11 transcription factor 7 cofactor)
- MELK (maternal embryonic leucine zipper kinase)
- ZNF589 (zinc finger protein 589)
- CCNA1 (cyclin A1)
- CAPN1 (calpain 1)
- PTK2 (protein tyrosine kinase 2)
- ETS1 (ETS proto-oncogene 1, transcription factor)
- CEP57 (centrosomal protein 57)
- JADE2 (jade family PHD finger 2)
- SCYL3 (SCY1 like pseudokinase 3)
- PRR15L (proline rich 15 like)
- IKBKE (inhibitor of nuclear factor kappa B kinase subunit epsilon)
- DYRK3 (dual specificity tyrosine phosphorylation regulated kinase 3)
- KCNK1 (potassium two pore domain channel subfamily K member 1)
- LPAR2 (lysophosphatidic acid receptor 2)
- MAP7 (microtubule associated protein 7)
- GNAI1 (G protein subunit alpha i1)
- HOXB2 (homeobox B2)
- ADH5 (alcohol dehydrogenase 5 (class III), chi polypeptide)
- ZNF33B (zinc finger protein 33B)
- SCRN1 (secernin 1)
- IKZF1 (IKAROS family zinc finger 1)

Decreased expression (47):
- CCNB1 (cyclin B1)
- LOC124907782 (dual specificity protein phosphatase 22)
- YTHDF1 (YTH N6-methyladenosine RNA binding protein F1)
- CAB39 (calcium binding protein 39)
- PHKG2 (phosphorylase kinase catalytic subunit gamma 2)
- CNDP2 (carnosine dipeptidase 2)
- PCK2 (phosphoenolpyruvate carboxykinase 2, mitochondrial)
- RGS2 (regulator of G protein signaling 2)
- TCTN1 (tectonic family member 1)
- GLOD4 (glyoxalase domain containing 4)
- ARID5B (AT-rich interaction domain 5B)
- PLEKHJ1 (pleckstrin homology domain containing J1)
- FASTKD5 (FASTK mitochondrial RNA regulator 5)
- HERPUD1 (homocysteine inducible ER protein with ubiquitin like domain 1)
- PIH1D1 (PIH1 domain containing 1)
- MACF1 (microtubule actin crosslinking factor 1)
- GDF15 (growth differentiation factor 15)
- DHRS7 (dehydrogenase/reductase 7)
- MAP4K4 (mitogen-activated protein kinase kinase kinase kinase 4)
- STAP2 (signal transducing adaptor family member 2)
- NR2F6 (nuclear receptor subfamily 2 group F member 6)
- CASP3 (caspase 3)
- REEP5 (receptor accessory protein 5)
- SLC7A5 (solute carrier family 7 member 5)
- TWF2 (twinfilin actin binding protein 2)
- KLHL21 (kelch like family member 21)
- CARMIL1 (capping protein regulator and myosin 1 linker 1)
- MYOM2 (myomesin 2)
- FBXO7 (F-box protein 7)
- HOMER1 (homer scaffold protein 1)
- SYNGR3 (synaptogyrin 3)
- MVP (major vault protein)
- NLRP4 (NLR family pyrin domain containing 4)
- ENTPD6 (ectonucleoside triphosphate diphosphohydrolase 6)
- SEPTIN8 (septin 8)
- PSMD2 (proteasome 26S subunit ubiquitin receptor, non-ATPase 2)
- SPAG4 (sperm associated antigen 4)
- NOP16 (NOP16 nucleolar protein)
- MTA1 (metastasis associated 1)
- TBC1D10C (TBC1 domain family member 10C)
- TM9SF2 (transmembrane 9 superfamily member 2)
- LANCL2 (LanC like glutathione S-transferase 2)
- GAB2 (GRB2 associated binding protein 2)
- CUL7 (cullin 7)
- THADA (THADA armadillo repeat containing)
- MYL7 (myosin light chain 7)
- PLOD3 (procollagen-lysine,2-oxoglutarate 5-dioxygenase 3)
